Set: ABCA6
Species: Homo sapiens
Database: Harmonizome dataset LINCS L1000 CMAP CRISPR Knockout Consensus Signatures
Description: ATP-binding cassette, sub-family A (ABC1), member 6. The membrane-associated protein encoded by this gene is a member of the superfamily of ATP-binding cassette (ABC) transporters. ABC proteins transport various molecules across extra- and intracellular membranes. ABC genes are divided into seven distinct subfamilies (ABC1, MDR/TAP, MRP, ALD, OABP, GCN20, and White). This encoded protein is a member of the ABC1 subfamily. Members of the ABC1 subfamily comprise the only major ABC subfamily found exclusively in multicellular eukaryotes. This gene is clustered among 4 other ABC1 family members on 17q24 and may play a role in macrophage lipid homeostasis. [provided by RefSeq, Jul 2008] (NCBI Entrez Gene Database, 23460)
Link: https://ncbi.nlm.nih.gov/gene/23460
Set type: gene perturbation
Association: gene-gene associations by differential expression of gene A following perturbation of gene B
Measurement: gene expression by L1000 assay

Increased expression (250):
RNF167, KDM5D, EIF1AY, HSPB1, LTF, GPM6B, RPS4Y1, IKBKE, CAMK2N1, S100A7, MT1G, MT1F, MT1X, CHI3L2, MT1E, MT1H, JCHAIN, LGALS13, AQP9, ID3, MT1HL1, ADI1, PTGES, CXCL13, RPA3,
BTG3, PON2, FGA, AK4, CHPT1, MAL, APOC1, BIRC3, KLRB1, SLC16A1, CD59, FGG, ITIH2, CHI3L1, DDX3Y, SSBP2, KYNU, APOC2, TMEM45A, CSRP3, CSTA, CDKN2C, SLPI, UBE2E3, ARG1,
LAGE3, CETN2, MT2A, CD3D, SRGN, TSPAN31, SERPINB9, KYAT3, MMP12, ITK, FCGBP, KRT1, LPAR6, PI3, DEFB1, GSTO1, IL2RB, SRC, TUBB2A, SLC4A1, APOBEC3B, RASGRP1, DCXR, UGP2, ORM1,
CA12, GIMAP5, RSL1D1, FGB, ALOX5, SNAP23, TFPI, CHN1, CHP1, TAGLN2, PTPRZ1, CD3E, CCR7, DAD1, S100A9, NUDT4, HP, LY75, ADH5, CLC, DNAJA3, DAZAP2, MAN1C1, MAGT1, CCL20,
PRIM1, ACP3, GPR171, SAMSN1, FAM162A, TRAPPC3, KMO, C1orf115, FMO5, IFT52, ALOX5AP, ENTPD1, CPM, IQGAP2, LGALS3, IL2RG, DHTKD1, NCOA4, SNCAIP, PDE8B, HAMP, DLEU1, FMO4, MT1M, LCP1,
LCK, UQCRC2, PLBD1, TYRP1, CSGALNACT1, MXI1, NSL1, MAT2B, GYPC, STAT5B, GPR65, ARF3, HAL, PLP1, APOO, WNT5A, MS4A3, PMEL, DCT, CCNB1IP1, ID1, VNN2, AHSG, SORD, CCNE2,
NIBAN1, KCNN4, CD27, EPAS1, LAPTM4B, PLK1, NDN, VWA5A, PEG3, BCAS2, TFR2, MLX, COX7A2L, BEX3, EIF3I, SLC5A6, PSMD10, CD40, MS4A1, CD48, MRPL40, CD1A, ATF3, DRC9, APOA2,
RAB13, FRZB, SLC35A3, OXSM, KRT10, HPGD, RAB20, ADK, SCN3A, CCR5, CPB2, ERGIC3, GNG4, SKP1, RPS5, TRAT1, EAPP, TRMT2B, SELL, CHKB, DIO2, GZMA, KRT81, CNN3, LTB,
UFC1, ALDH6A1, LAIR2, ANXA1, FABP7, RPN2, SPINK5, MS4A12, SUSD4, HEY1, NFATC3, TCEAL9, ORC1, DLK1, HILPDA, PFN1, IL1R1, TSNAX, MAGEA3, CTBS, ABCG2, HMGCS2, CALML5, TSC22D1, UBE2NL,
AIMP1, TMT1A, PPP1R11, TMED9, SMYD2, ICOS, GANAB, TMEM100, EIF2AK2, HIGD1A, C2orf72, CKAP4, ZNF395, ETHE1, IFT46, DPH5, APOBEC3G, GPX1, ICAM3, ATOX1, ATP6V0C, DDT, PDIA3, DMAC2L, ARHGAP15

Decreased expression (248):
MAP7, SMC1A, MFAP5, ADO, SFRP4, CTSZ, KRT19, COMP, PTGIS, CASP2, DACH1, RGS5, MN1, COL10A1, HOXC6, SIRPA, NBPF10, TIMP3, TNNT1, ASPN, XIC, ETS2, ARHGAP29, RTN2, TFF1,
INHBA, CALCA, DOCK9, DDX3X, MTCL1, SULF1, FHL1, CRYAB, LSM5, LAMP5, HIP1, GAS1, KDM6A, TCF4, TAGLN, CEACAM5, CTBP2, PXDN, DDAH1, ELK3, CDH11, RET, TSPAN8, NOTCH2NLA, POSTN,
CPB1, ABCB1, MATN2, RASA4, JMJD1C, TPD52L1, ELN, NEAT1, PROCR, CKM, SYNE1, TNNI1, TYMS, VCAN, APOD, ZDHHC11, TPM2, LAMB1, SLC38A1, SGK1, MFAP2, CILP, ZFPM2, DES, IRAK1,
GALNT14, MYRF, AOC1, BICC1, EPB41L3, CUX1, KCTD12, PLK2, NID2, AUTS2, SPINK2, PTPRD, PHACTR2, PDGFRL, KCNE4, AGAP1, MSLN, FABP4, SMTN, PLN, KIAA0930, EEF1A2, IPO13, PDLIM5, FBN1,
E2F2, ESR1, LGALS4, COL16A1, MMP3, CCN2, KLHL41, THBS4, NFKBIE, BHLHE41, IGFBP6, HMGB3, TLE2, AREG, AZGP1, RC3H2, MYL2, PTPRE, GAB2, ADGRF5, STX3, BGN, FBN2, CEL, CALD1,
SMAD7, ARMCX1, GSN, SACS, EIF2S3, PKP2, JUP, OAS3, MBL2, ADCY9, ACSL1, ST18, HNRNPA2B1, CDC42EP3, PRUNE2, AKR1C3, LRP2, PDZK1, LTBP2, PAXIP1, SLIT1, SERPINI1, PLCB4, PLAAT3, NOTCH1,
PCDH9, MCM2, PNN, DACT1, LRP5, ARID1A, ATP2A2, EPS8L2, RABEP2, TNFAIP6, LPAR1, ADAMTS1, CHGB, UBA1, ENPEP, TTC39A, DPYSL3, GATA6, TTN, MYH11, DNMT1, IRX5, PUDP, TBL1XR1, PTGER4,
RAP1GAP2, NAV3, ZMIZ1, BAZ2B, BCAT2, BICD2, MMP1, JAG2, CD320, MYC, SPOCK1, SLC20A1, PDE4DIP, SNRNP70, MGP, LPIN1, CPE, SMPX, GAS6, RAB40B, FILIP1L, HOMER3, KHDRBS3, MYL11, LOXL1,
TBC1D16, PTP4A3, NTM, LYN, DUSP7, MAP4K5, SYNJ2, TFF3, KCNS3, KMT5B, INSR, USP32P2, EPHB3, IER5, TACC2, COL11A1, NT5E, MAP7D1, KBTBD11, BAX, JCAD, KIF5B, CDR2L, PALLD, ACKR3,
PILRB, SYT1, KANK1, EHD3, FGD6, ABCA2, TPM3, CRISPLD2, SH3TC1, DYNC1H1, GRAMD4, TRIO, SLC39A6, NECTIN3, LAT2, TXLNA, FGF9, GLCE, PYGM, PPP2R3B, PPFIBP1, PLPP2, MAP3K5
